Experiment: MECOM OE MOUSE GSE22434 CREEDSID GENE 1345 UP
Species: Mus musculus (genes given as human orthologs)
Database: ChEA3 benchmark signatures
Content: genes that go up after a single transcription factor is knocked out, knocked down or overexpressed (GEO study)

Genes (254):
ADAMTS1, ADAT3, ALKBH2, ALKBH7, ANKS1A, AP2S1, APRT, APTX, ARHGDIA, ARHGEF39, ARMCX1, ARMCX6, ARPC4, ATG101, ATG2A, ATP23, ATP2B4, ATP5F1D, ATPAF2, AUP1, AVEN, B4GALT3, BCAT1, BNIP1, BST2,
CAMP, CCDC61, CCL17, CCL5, CCNK, CCR7, CCS, CD3G, CD7, CD74, CD79A, CDC25B, CDC37, CDC42EP4, CDKN2D, CENPN, CHAC1, CIAO2B, CIRBP, CKB, CLEC2D, CLIC3, CLU, CLYBL, COX6A2,
COX6B2, COX8BP, CPLX3, CRIP1, CRISPLD2, CRYBG1, CRYBG2, CSAD, CSRNP1, CTNND2, CUTA, CYP26B1, CYTH4, CYTL1, DAP, DCTD, DCTN1, DMAP1, DNMT3L, DNTT, DUSP4, E2F4, EFCC1, EGF, EIF3B,
ELOF1, EML2, FAM110A, FASTK, FBP1, FBXL15, FBXL6, FDXR, FHL3, FHOD3, FIS1, FITM2, FRMD8, GALK1, GALNT12, GBP4, GC, GIMAP5, GINS2, GIPC1, GJB3, GNA15, GNAT2, GPN2, GPR155,
GPR68, GPRASP1, GSTT2, GTSE1, HAGH, HAVCR2, HCLS1, HNF1A, HSPBP1, IDI2, IGF2BP2, IL38, IL7R, INO80E, INSL3, INSRR, ISYNA1, JOSD2, JUP, KCNE3, KCNQ1OT1, KCTD10, KLHL10, KLHL30, KLHL41,
KLRD1, LAGE3, LCN2, LHB, LINS1, LMOD1, LRRC47, LTF, LYL1, LYSMD1, MAPKAPK2, MAX, MAZ, MMP9, MN1, MSRB2, MTCH1, NAA10, NAT9, NCLN, NDRG4, NDUFA11, NDUFAF3, NECAB2, NHP2,
NKG7, NPHS1, NR2F6, NSFL1C, NUDT3, OC90, OPTC, OSTF1, PARD6A, PATL2, PDHX, PDLIM2, PEF1, PELO, PER1, PFKL, PGLS, PLEKHA7, PLPPR3, POLD2, PPP1R10, PPP1R11, PPP1R16B, PPP1R37, PPP2R5D,
PPP4C, PRG2, PRG3, PRKCQ, PRR5, PRSS22, PRSS36, PRX, PSENEN, PSMB9, PTPRCAP, QPCT, R3HCC1, RABGGTA, RBM20, RCC1L, RELT, RGL1, RING1, RND1, RNF5, RPP25L, RRP36, SCO2, SCUBE2,
SDC4, SEC14L2, SGSM2, SH3GL1, SHPK, SLC12A4, SLC15A1, SLC22A16, SLC25A45, SLC26A6, SLC35D3, SLC46A3, SLC50A1, SLC9A1, SMIM5, SMTN, SNHG12, SNX8, SPATA2L, SPNS1, SPR, SSNA1, STXBP2, SVEP1, TACSTD2,
TESK1, TEX264, TFEB, TIMM13, TK1, TMEM119, TMEM134, TMEM256, TMEM40, TNRC6C, TOMM34, TRAF7, TSACC, TSEN54, TSLP, TUBA8, U2AF1L4, UNC119, USF2, USP5, VARS1, VGLL2, VPS37B, WDSUB1, WHR1,
XTBD1, YARS1, YIF1B, ZNRF3
